RIPK3 knockdown 96h HEPG2
Homo sapiens, Enrichr library L1000 Kinase and GPCR Perturbations

Set type: genes differentially expressed after knockdown, knockout, mutation or overexpression of the named gene
Resource: https://clue.io/

Up-regulated or higher (300):
CDK16, MCCC2, NMBR, DRICH1, DVL2, SHMT1, PSMD6, C1orf115, BCKDHA, MAGIX, CPNE1, SLC25A42, SZRD1, C11orf71, AXIN1, APOE, CBLB, S1PR2, SCNN1A, PRPF40A, MICOS10P1, CNTNAP3B, DNAJC7, HELZ, PFKFB1,
PIGO, CCDC7, COQ7, F7, CREG1, IFNA5, MCM3AP, CCHCR1, ADRA1A, SIRT5, C1orf105, ZNF79, SCML1, HOXB1, HERC4, KCNK15, RPL6, ZNF771, ATP5MC3, SPAM1, CFHR4, PPP4C, NYX, MC2R, KCNMA1,
IFNA16, TAP2, CD226, C4BPB, ONECUT1, UBA6, HCRTR1, RAD54L2, CENPI, FBXW11, PLA2G10, ALDH3B1, ULBP1, ITSN1, JUNB, LRRC37BP1, CCT8, NUP205, AMZ2, KIAA1654, GRIN2B, RPS27A, TSGA10, ECH1, MRNIP,
PLEKHF1, KANSL2, RPL26, GATB, TRMT9B, ACAD10, WARS2, A4GNT, PPIE, CPSF4, MIA2, OR7C1, G6PC1, LSR, CNTN5, CAPN10, RXRA, NUP153, CFP, MACROH2A1, LOC100131298, DNMT3L, TOP3B, RPS4X, SLC2A8,
RPS10, RAPSN, RPL41, CYP19A1, AGPAT3, CAPZB, RBM19, SHARPIN, PIWIL2, SARDH, SLC35F6, ARHGAP4, GPX5, CHRD, NBR2, CRHR1, ATG7, ZCCHC4, RDH16, PAX1, TRIM26, CIDEB, CNGA1, PAX3, KERA,
NR1I3, GNG13, SLC30A10, PKNOX2, ACSM5, KCTD20, ICOSLG, TEX12, COX7A2, DDX28, RPS18, CFI, EDEM2, NCK1, MTERF1, CCDC57, PREX2, FARP2, HDAC4, UQCC1, MTTP, SHBG, SLC25A13, CYP3A4, KLHDC10,
RPL7A, DBP, RHPN1-AS1, SLC35E1, FBXO38, AAGAB, MCM3AP-AS1, AKT2, RPL35A, ADCY2, NCBP1, RPL27, ATP6V0A2, APOF, P2RY2, TECTA, DHX58, AGBL2, RPL30, ACP1, STX16, HPS1, PEX14, ITM2B, GRIN2D,
CPLANE2, RPL15, POT1, LINS1, JMJD4, RARG, ABCC6, SF3A2, OR1F2P, HES1, ACOXL, PPIP5K1, PYCR3, CIITA, AMELX, NCF1C, SYMPK, STXBP5L, EN2, HNRNPF, CDC37, SIGLEC8, RBM42, TMLHE, RARA,
CBX4, PJA2, RPL24, H3-4, IMPDH2, MAU2, CRELD1, HLA-DOA, GDF15, ATF7IP2, IRF2, PGC, PPARA, NAB2, PCYT2, CYP7A1, UBA5, CFAP46, ALDOB, NOSIP, POM121L2, CFLAR, HIRA, XYLB, RGS20,
ELMO3, HAO2, EPPIN, GSTA3, P4HB, GOT1, RPLP0, DTNB, GPX3, PDCD1LG2, ST7, DNAI4, LOC100131510, CYP2D6, KCNE2, GTPBP10, TMCO6, THOC2, LYRM1, CCDC33, NCAPH2, ZNF408, PLCB2, ACTB, OGDH,
NSA2, ZNF266, PRY, CFAP45, QPRT, RPL13, PAAF1, HCK, NCOR2, TIAM2, VPS33A, SPATA6, NFKB2, TRADD, VNN3P, ZNF197, USP53, PTCD2, NDUFV1, STXBP1, FLCN, B9D1, RECQL5, LIPA, LAMP1,
CEP43, ITGAL, ISOC2, CLCA3P, ST8SIA1, LOC100287590, ENPP1, DNAH2, OSBPL9, AP3B1, KCNA4, CBLC, PTP4A1, TRAPPC9, ATP5F1A, PCDHGA11, LRIT1, SDHD, ZNF518A, CR1, KIZ, ACVR1B, CFTR, SRSF1, DISC1

Down-regulated or lower (300):
ADAM19, ADARB1, ADCY1, ALDOAP2, AOC2, AP2A2, AP3S2, ASB1, ASIC1, ASIC4, ASMT, ATAD3A, ATAD5, ATMIN, ATP2B4, ATP6AP2, ATXN1, AURKA, B9D2, BAD, BAZ1B, BBS7, BCAP31, BCL2, BICD1,
BIN3, BLM, BMP8A, BOK, BORA, BRF1, BTG2, C1orf50, CABP2, CACNA1H, CAT, CCDC134, CCDC25, CCDC68, CCDC85B, CCDC9, CCND3, CCP110, CD47, CD72, CDC37L1, CEMIP2, CHORDC1, CHRNG, CILK1,
COIL, CORO7, CRX, CRYZ, CST1, CTDSPL, DBN1, DDR1, DDX43, DICER1, DLEU2, DLGAP1, DLGAP5, DOCK6, DOP1B, DPF2, DPY19L1, DPYSL2, DR1, DSCC1, DYNC1LI1, EHMT1, EIF3J, EIF6, ELP3,
EMX1, ENSA, ENTR1, EPB41L2, ERCC1, ERG, EVC, EXTL3, FAM168A, FAM186A, FAT1, FBXO42, FBXW4P1, FER1L4, FGF23, FKBP6, FLJ11710, FOXJ3, FYN, GADD45A, GALNT10, GDAP1L1, GDF11, GLRA1, GLRX2,
GNA12, GPAA1, GPD1L, GPR20, GPR32, GRB10, GRIK4, GRIP2, GRWD1, GTF2B, GTPBP1, GULP1, H4C2, HACD3, HAND2, HARS1, HIF1AN, HROB, HS3ST1, HSPA12A, HTR6, HTR7P1, HYMAI, ICAM5, ICE2,
IGLV2-23, IGLV3-19, IL27RA, IL5RA, INSL4, ITPKB, JMJD7, KCNAB3, KCNH1, KCNK10, KCTD2, KIF15, KLHL25, KRT8, KRT8P12, LAT2, LDAF1, LDB1, LDLR, LINC01711, LRRC14, LRRFIP2, MAGEA8, MAGEC3, MAN1A2,
MAP2K7, MAP4K2, MBNL1, MED8, MFAP4, MPL, MRPS11, MRPS22, MRTFB, MTMR9, MTNR1B, MUSK, MYL10, NAA80, NAT9, NCAPD3, NCR1, NEDD4, NIN, NLRP2, NME7, NONO, NPAS3, NPLOC4, NRP1,
NSMAF, NTN3, OPRD1, OPRPN, OSBPL10, OTOF, PAK2, PAM, PAX5, PCBP3, PCDHA9, PCDHB11, PCDHB3, PDE5A, PELO, PEX1, PHF2, PIGC, PIK3R1, PIP4K2A, PLA2G3, PLCXD1, PLSCR1, PLXNA2, POLA1,
POLE, POLG, PPIB, PRORP, PSD, PSMA7, PSMC3IP, PTAFR, PTPN9, PUM3, QTRT2, R3HCC1, R3HDM4, RAB3A, RASA3, RASSF8, REEP2, RELN, RHBDF1, RND3, RUFY3, SARAF, SBSPON, SCN3A, SCNN1D,
SDC1, SDHB, SEL1L, SERINC3, SERPINB6, SETD4, SF3A3, SFT2D2, SGTA, SH3TC2, SLC14A2, SLC22A17, SLC4A7, SLC66A1, SLC7A6, SLC9A5, SMG5, SMG7, SMPDL3B, SNAPC3, SNU13, SPAG7, SPG21, SPHK1, SPTB,
SRP19, SSR2, ST7L, ST8SIA2, STEAP1B, STMN1, STX2, SURF2, TAF2, TBL1XR1, TBX4, TCP10L3, THUMPD2, TINF2, TLE6, TLX3, TMCC2, TMED5, TMEM39A, TMEM50A, TNFRSF21, TRAF2, TRIB1, TRIM62, TRIM66,
TRMO, TUBA1B, TUBA3D, TXNDC9, UBR4, USP11, USP19, VDAC2, VEGFC, WASHC3, WDR25, WIPF1, YEATS2, ZBP1, ZEB2, ZMYM3, ZNF212, ZNF223, ZNF235, ZNF3, ZNF335, ZNF358, ZNF484, ZNF550, ZNF783
